AC-76-BB02_0.1uM
Homo sapiens, Harmonizome dataset NIBR DRUG-seq U2OS MoA Box Gene Expression Profiles

Dose=0.1uM, 4-(4-Fluorophenyl)-5-(pyridin-4-yl)-1H-imidazole, p38alpha MAPK Inhibitors;Non-Steroidal Antiinflammatory Drugs targeting MAPK14 (Novartis, 667570)

Link: https://pubchem.ncbi.nlm.nih.gov/compound/667570
Set type: drug perturbation
Association: gene-drug perturbation associations by differential expression of gene following drug perturbation
Measurement: gene expression by RNA-seq

Increased expression (21):
APRT, RPS3, TUBB, GAPDH, RHOG, NOC4L, CCNI, KRT81, OST4, GPS1, EWSR1, SSR4, SSNA1, IFRD2, CSNK2B, EIF5AL1, TUBA3C, LOC112694756, HSPB1, SNRPB, SLC39A13

Decreased expression (17):
- RPS20 (ribosomal protein S20)
- RPS27A (ribosomal protein S27a)
- AMOTL1 (angiomotin like 1)
- RXYLT1 (ribitol xylosyltransferase 1)
- RPS23 (ribosomal protein S23)
- RPS12 (ribosomal protein S12)
- RPL7 (ribosomal protein L7)
- CAPRIN1 (cell cycle associated protein 1)
- CALM2 (calmodulin 2)
- RPS8 (ribosomal protein S8)
- TMEM167A (transmembrane protein 167A)
- MAGEA3 (MAGE family member A3)
- POLE4 (DNA polymerase epsilon 4, accessory subunit)
- USP30 (ubiquitin specific peptidase 30)
- TAF9 (TATA-box binding protein associated factor 9)
- NUDCD1 (NudC domain containing 1)
- CSNK1G3 (casein kinase 1 gamma 3)
